# GSE179880_8_v_5_e2f4_mouse

Organism: Mus musculus (genes given as human orthologs)
Source: Harmonizome dataset RummaGEO Gene Perturbation Signatures
Set type: gene perturbation
Association: gene-gene perturbation associations by differential expression of genes across RNA-seq samples from NCBI GEO
Measurement: gene expression by RNA-seq

p7 mice fibroblasts mrna strain c57bl/6 / skin fibroblast untreated vs e2f4 sh1 mrna strain c57bl/6 / skin fibroblast knockdown shrna (RummaGEO, )

Increased expression (495):
B3GALNT1, KHDRBS1, CD8B, PDE7B, TTYH3, ZCCHC18, TRO, SEMA6C, PLAC8L1, ANGPT1, SKIDA1, LUC7L2, CISH, MCM5, ROBO2, DFFB, KCND2, TMEM35A, KCNJ8, SLC8A1, CRISPLD1, TCF7L1, RALGPS1, SKA2, SEMA3D,
NXF1, GRB10, MKI67, LRRC17, CD248, CPZ, COL24A1, TRIM24, ZNF692, IGF2BP1, DMRTA2, UBA7, KLHDC8B, SPATA19, DLK1, TCFL5, COL2A1, NLGN2, GDI1, CAMTA2, FHIP1B, SEPTIN6, FLT3LG, PPP1R3C, GLI2,
EPHA4, GLIS2, ZNF23, FZD1, PAWR, KCTD15, PLAGL1, PRLR, FAT4, CAPRIN2, CLASRP, SLIT2, SLC28A1, GAREM1, RTTN, PODN, CALCA, PCSK6, CAVIN2, PLEKHG4, CFAP92, UGGT2, KCNJ2, NID2, HMX2,
ACAN, NACAD, NNAT, TAP1, RAB36, SOX9, CDH24, BARX1, ZCCHC3, ANKRD13D, NPR3, ZBTB46, KANK1, CACNB2, GJD3, FBXL12, LRRC7, NCAPG, SACK1D, ADCY5, PSRC1, BAMBI, WDR90, RGS21, VSNL1,
KLF4, BRD8, BTBD19, EFS, NRBP2, LXN, RHOBTB3, TIAL1, MPG, HOXA3, ZNF521, IYD, CP, GPRIN3, SATB1, ZCCHC8, ARHGAP27, CACNG7, TCEA3, ATAD5, BBS1, POLQ, HHIP, PER1, PHLDB2,
ABI3BP, MGP, AGGF1, KCNK15, AHR, RGL3, GPRASP3, AQP4, GPAT3, ADGRL2, ARHGEF28, CPT1C, SYTL2, DZIP1, ADRA1D, RADIL, KCNA5, SLC25A27, KMT5C, CPQ, ADRB1, ZNF354C, CKAP2L, CHI3L1, GRIK5,
VRK1, RAMP3, MPZL1, TUBGCP5, YPEL1, RARRES1, NXN, BEGAIN, MYBL2, KIAA1217, TTC9B, PTBP2, PRKAR1B, LHFPL1, ZMYM6, CARD10, BMP4, IRAG1, CKAP2, ROR1, RFLNB, PLA2G4F, FBN2, SHISA2, CELF5,
SLC22A17, ALS2CL, ITM2A, FIGNL1, PCDH9, SMOC1, RBP1, TMEM39A, MYLK, PLD2, SFRP1, VCAM1, HCRTR2, GPC2, PWWP3B, PER2, LENG8, GSTZ1, TNMD, PRICKLE1, TRIM25, NPAS4, ZMYM4, PCLAF, ZSCAN22,
USP11, SORBS3, FNBP4, PDE4B, FZD6, ARMCX2, WDR11, ULK3, EXO1, PSIP1, ECRG4, MCM8, RBM5, ZNF608, NUSAP1, PRPF40B, ZFP36L1, GPRC5B, HACE1, FOXC2, ZNF408, SETBP1, TOP2A, CBX6, VEGFD,
TRIM7, EBF4, TCF7L2, EGF, PNLDC1, GGTA1, ADAM22, CENPT, GRAMD1A, UBP1, KIF15, PCDH7, TMEFF2, ZFHX4, HAND2, PIK3C2B, SRSF11, ZCCHC7, ATCAY, MAN2A1, TRIM71, SYDE2, SIX1, LMO7, P4HA3,
SPACA6, RTL1, PTN, TBX1, CDCA2, LIG1, TACC2, ADAMTS10, GAL3ST4, DOCK6, RTL3, DLGAP5, SEC16B, ZNF827, NYNRIN, ERLN, ATOH8, RBAK, ALKBH1, ID2, CNTFR, KIAA1328, GATA2, DGKE, HDGFL3,
ZC2HC1A, CRYBG1, NEDD9, NCAPH, MECOM, INTS7, OBSL1, RAD51AP1, PLXNA3, TRMT13, TIA1, MCM6, MTSS1, AOX1, PAMR1, PIAS3, CPNE7, METTL17, ITGA1, MYSM1, PLEKHH2, ATAD2, HOXC5, CXCL9, FOXQ1,
EGR3, SIX4, KIF11, ARSJ, TRAM1L1, COIL, SOX12, NPPC, MGAM, TBX2, LHX8, PKIA, POMT1, SLC7A2, ALCAM, FBXL7, GLIS1, UBE2H, DEGS2, SHCBP1, SLC40A1, NRM, PID1, TNFSF11, DLX5,
PLXDC2, NIPSNAP1, CTNNA2, TROAP, SULF2, EPHA3, CAPN6, ADAMTS9, DTL, PERP, LIMCH1, BRIP1, RSPO2, IGFBP4, GABBR1, ZDHHC1, LDB2, TOP3B, C14orf39, CDC42EP3, MFAP2, SF1, CDH3, LTBP3, RRM1,
SEMA3F, OPALIN, UBE2U, BARHL1, PTPRZ1, PKP2, IDE, ELMO1, SSC5D, MYCL, CAND2, PNISR, CDON, COL11A1, PASK, PRC1, PPP2R2B, CCNA2, PGM5, TTK, MYH10, ATG16L2, AKAP8L, CORO6, ROR2,
ITGA8, IGDCC4, FCGBP, CTHRC1, PCDHB15, ZC3HC1, IBSP, UNC5C, BLM, SUSD2, CHFR, TMEM132E, CDC42EP1, CFH, CDCA7L, KCNK2, ZFP57, MSH6, ANO5, SPON2, RAB3C, SESN3, AGT, ZSCAN30, SEMA3C,
PKMYT1, BRCA1, OVOL3, PEAR1, KLHL13, MTMR11, NPNT, KIF23, ASPM, CX3CL1, MEIS1, SGMS1, TLE2, ANK1, OGN, SS18L1, CAMK1G, FUBP1, DBX2, DCHS1, PIDD1, LMTK3, ZWILCH, ANKRD16, PLCL1,
SNRK, COX6B2, CHODL, IGFBP3, SERTAD4, ZFTA, STMND1, SCX, RAD54B, NCK2, SLC38A1, AUTS2, SKP2, S1PR3, PCDH11X, AGBL2, CTC1, ADAMTS6, CXXC4, ATXN7L2, KNTC1, CYP1B1, CDC45, ESPL1, HDAC7,
RNF207, SLC5A7, CD24, MOB3C, NSG1, PDE4A, NEFH, DSN1, PDE3B, RIGI, OSBPL6, CTDSPL, LDHB, WASF3, HP1BP3, ABCC9, SLC9A5, ARHGAP28, NR2E1, EFNA3, C5orf22, MACROH2A2, TNN, SCN2A, NFIB,
LRCH2, TRIM59, PAXBP1, ISLR, TNFRSF11A, ESCO2, MAB21L2, NR2F2, RASGRP2, IGF2, TMEM151B, MBOAT7, PRRG3, CENPF, FANCA, SOX4, RAB39B, UNK, CLSPN, PTPDC1

Study: GSE179880
Link: https://rummageo.com/term-search?q=GSE179880
